Organism: Homo sapiens
Source: Harmonizome dataset LINCS L1000 CMAP Signatures of Differentially Expressed Genes for Small Molecules
Set type: small molecule perturbation
Association: gene-small molecule associations by differential expression of gene following small molecule perturbation
Measurement: gene expression by L1000 assay

Increased expression (51):
1060P11.3, ADH1B, AREG, ATF3, BCAT1, BTG3, CAV1, CD36, CD44, CDKN1A, CKB, CTTN, CXCL8, DLD, DPT, DSP, DUSP22, EGR1, EMP1, ENO2, FEZ2, FGG, FHL1, FOSB, GADD45A,
GADD45B, GAL, GEM, HMOX1, HSPA1A, IER5, IFI27, JUN, JUNB, KLF10, MAFF, MMD, MMP1, ODC1, P4HA2, PAK6, RBP1, SCGB2A2, SESN1, SFN, SLC2A3, SPON2, STC2, TFPI2, TNFAIP3,
ZNF274

Decreased expression (37):
- KLHL9 (kelch like family member 9)
- TNS3 (tensin 3)
- CDKN2A (cyclin dependent kinase inhibitor 2A)
- XYLT1 (xylosyltransferase 1)
- TCN1 (transcobalamin 1)
- TENT5A (terminal nucleotidyltransferase 5A)
- SULF1 (sulfatase 1)
- MARCHF6 (membrane associated ring-CH-type finger 6)
- ASF1A (anti-silencing function 1A histone chaperone)
- GPX2 (glutathione peroxidase 2)
- EPHA3 (EPH receptor A3)
- POLD4 (DNA polymerase delta 4, accessory subunit)
- DUOX2 (dual oxidase 2)
- RAB13 (RAB13, member RAS oncogene family)
- RHOBTB3 (Rho related BTB domain containing 3)
- TMEM100 (transmembrane protein 100)
- RPS4Y1 (ribosomal protein S4 Y-linked 1)
- WNT5A (Wnt family member 5A)
- SOX10 (SRY-box transcription factor 10)
- HNMT (histamine N-methyltransferase)
- S100B (S100 calcium binding protein B)
- NNMT (nicotinamide N-methyltransferase)
- CDH19 (cadherin 19)
- SMC4 (structural maintenance of chromosomes 4)
- SLC38A2 (solute carrier family 38 member 2)
- BCAS1 (brain enriched myelin associated protein 1)
- CSGALNACT1 (chondroitin sulfate N-acetylgalactosaminyltransferase 1)
- PTPRZ1 (protein tyrosine phosphatase receptor type Z1)
- PLEKHA5 (pleckstrin homology domain containing A5)
- S100P (S100 calcium binding protein P)
- PLAAT4 (phospholipase A and acyltransferase 4)
- BASP1 (brain abundant membrane attached signal protein 1)
- AZGP1 (alpha-2-glycoprotein 1, zinc-binding)
- DDX17 (DEAD-box helicase 17)
- ERBB3 (erb-b2 receptor tyrosine kinase 3)
- CEMIP2 (cell migration inducing hyaluronidase 2)
- NAT1 (N-acetyltransferase 1)

Set: BRD-K13390322_AT-7519_A375_24_h_1.11_um
